# AIRE KO MOUSE GSE85 CREEDSID GENE 881

Organism: Mus musculus
Source: Enrichr library TF Perturbations Followed by Expression
Set type: genes differentially expressed after knockdown, knockout, mutation or overexpression of the named gene
Resource: http://www.ncbi.nlm.nih.gov/geo/

Up-regulated or higher (250):
Actn1, Adam19, Adipor2, Aebp2, Aire, Ak2, Alas1, Ank1, Ankrd33b, Antxr2, Ap1ar, Aplp2, Arf1, Arf4, Arg2, Arhgap1, Atg12, Atp5if1, Atp6v0e, Atp6v1c1, Basp1, Birc3, Bnip3l, Casp1, Casp4,
Ccdc50, Ccl25, Ccnb1ip1, Ccr6, Cd52, Cd74, Cdca7l, Cds2, Clcn3, Clic4, Clip4, Cmbl, Cnn3, Cog6, Col14a1, Cox17, Cox7a2l, Creld2, Cryl1, Csn2, Ctla4, Ctsh, Ctss, Ctsz, Cul1,
Cul3, Cxcl10, Cyb5r4, Cyba, Cyp26a1, Dcn, Ddx17, Dio1, Dph5, Dusp16, Eef1a1, Eef2, Eps15, Ero1b, F11r, Fam107b, Fcgbp, Gadd45a, Gcnt1, Gdap2, Gga2, Ggh, GGTA1P, Grem2, Grin2c,
Grk5, Gtf2a1, Gtf2i, H3f3b, Hadhb, Hagh, Hal, Has2, Hebp1, Hdc, Hsp90b1, Hspa5, Hspa8, Ifi211, Ifi35, Ift25, Igkj1, Iglc2, Il12a, Il1rn, Ing1, Inpp5b, Irf1, Irf8, Jak1,
Jarid2, Klf6, Kpna3, Krt18, Krt8, Lamp1, Lamp2, Lima1, Lims1, Lrba, Ly9, Maoa, MARC2, Marchf5, Marcks, Mccc1, Mcfd2, Med10, Mfhas1, Pfn2, Mrpl13, Msc, Msn, MT2A, Nabp1,
Nampt, Nfkb1, Nfkbia, Npc2, Nsmce1, Nsmce3, Nup85, Ociad1, P2rx4, Parm1, Pcna, Pdcd4, Pgk1, Pgm2, Pim1, Pitpnc1, Pkia, Pla2g12a, Pla2g4a, Plekha5, Pnp, Polr2k, Prdx3, Prkca, Prnp,
Prpf38b, Psmb10, Psmc2, Ptgs2, Ptk2b, Ptpn1, Ptpn13, Rac2, Rack1, Rad21, Rad50, Rbms1, Rere, Resp18, Retreg1, Rnf11, Rpl10, Rpl10a, Rpl13, Rpl21, Rpl23a, Rpl3, Rpl34, Rpl37, Rpl5,
Rpl6, Rpl7, Rpl7a, Rpl8, Rplp0, Rps10, Rps11, Rps19, Rps23, Rps24, Rps26, Rps27a, Rps5, Rps7, Rragc, Rtn4, S100a13, S100a3, S100a4, S100a6, Sar1b, Sat1, Sbf2, Sec61b, Selenof,
Sephs2, Serinc3, Serp1, Serpinb9, Sgpl1, Sh3bgrl, Slco5a1, Smad1, Smarca2, Smpdl3a, Snapin, Sncg, Snx1, Snx10, Spg21, Srgn, Srsf5, Ssrp1, Stat3, Stat5a, Stx7, Suclg1, Synj2, Sypl1, Tax1bp1,
Me1, Tent5c, Timp3, Tkt, Tmem123, Tmem176b, Tmpo, Tmsb4x, Tnfaip8, Tnfrsf11b, Lcp1, Tpi1, Tpt1, Traf6, Tspo, Ubd, Use1, Usp15, Vdac3, Vopp1, Vps26a, Yipf4, Zfand6, Zp2, Zwint

Down-regulated or lower (281):
Trim37, Anxa5, Atp1b3, Atp5pf, Srsf2, Ppia, Sprr1b, Pdzk1ip1, Sdhaf1, Scgb1a1, Rptn, Sprr1a, Fn1, Ldhb, Ccl5, Amelx, Vamp8, Pptc7, Smarcc1, Igfbp6, Camp, Tmem45a, Midn, Ctrb1, Hmgn1,
Fos, Sptbn1, Ndufa5, Dsp, Top1, Igf1, Hspe1, Uqcrq, Hp, Plk3, Socs2, Prdx1, Shroom3, Cks2, Fabp5, Pdha1, Rpl41, Dnaja1, Ptgds, Laptm4b, Cyb5a, Vmp1, Orm2, Cbfb, Rac1,
Cox7c, Ifitm3, H1f2, Cd14, Itgav, S100a11, Pcyox1, SAA3P, Spats2, Txndc16, Csnk1a1, Krt16, Ssx2ip, Plet1, Fth1, Cbx6, Ifih1, Calml4, Tmem165, Atp5f1a, Ahnak, Laptm5, Ewsr1, Amfr, Ubap2,
Igf2, Iapp, Gsto1, App, Timm23, Tubb6, Mark2, Odc1, Cd164, Sgk1, Jtb, Fabp2, Gsta2, Ndufs6, Reg3g, Saa2, Mt4, Cdkn1c, Slc12a2, Hdgf, CKMT1A, Itm2b, Atf3, Slc25a4, Gsk3a,
Tff3, Tuba1c, Akr1a1, Romo1, Ywhab, Ddit4, Klf4, Nrep, Cox6a1, Epcam, Ugt1a10, Pttg1ip, Krt10, Cxcl5, Chd4, Gip, Hspa9, Tmem119, Wls, Dusp1, Anxa1, Gnai2, Ptgr1, Cox6c, Egln2,
H2ac6, Mfge8, Camk2b, Alox15, Jun, Gstm1, S100a9, Gjb2, Angptl1, Zmiz2, Ctsl, Tagln2, U2af2, Crip1, Atp5mk, Gja1, Prkar1a, Tsc22d1, Ptma, Hopx, Pomc, Slc44a1, Kcnj9, Fabp9, Tmod3,
Muc13, Id2, Arhgdib, Plscr1, Ppa1, Rsrp1, Marcksl1, Fkbp4, Apoa1, Ogdh, Spp1, Sgpp1, Gpd2, Dnaaf10, Slc20a1, Crybg1, Efnb2, Tuba1a, Dstn, Ptges3, Mdh2, Irf9, Akirin2, Cited2, Sun2, Tfap2c,
Cxcl1, Twsg1, S100a10, Eif4a2, Ugdh, Uqcrb, Clu, Ly6e, Nav2, Ywhaz, Mthfs, Homer2, Pigr, Krtdap, Xist, Lgals4, Cxxc1, Cyfip1, Ybx1, Vnn1, Gbp3, Tnp1, Cd24a, Cyc1, Zfp36,
Oga, Perp, Lmo7, Il10rb, H19, Sptssa, Fam98a, Btg2, Zfp36l1, Gstm3, Glrx3, Cdo1, Lamc2, Cyb561, Cdkn1a, Sprr2f, Rgs2, Pigk, Gorasp2, Clca1, Anxa2, A4galt, Cmtm8, Osbpl5, Smarcd2,
Fam3d, Thrap3, Ly6d, Pcbp1, Arpc2, Rnasek, Tacstd2, Tac1, Ubb, Atp6v0c, Ldha, Kctd12, Fxyd3, Ran, Snx3, Ier2, Smad4, H2af-ps2, Cxcl9, Csn1s1, Laptm4a, Plac8, Ccl2, Ctbp1, Srsf6,
Cxcl2, Naxe, Dynll1, Klk1, Gatm, Crct1, Hspa1a, Arl6ip1, Fosb, Atp2a3, Ddb1, Ctps1, Cpne3, Calm2, Sprr2b, Penk, Atp6v1b2, Myl12b, Hif1a, Krt20, Ccl22, Tpm1, Nherf1, Rad23b, Ndufb5,
Gtf2b, Muc1, Tuba1b, Krt7, S100a8

Study: GSE85
